Gene list: CPC012 PC3 6H-mls-0435437.0002-10.0
Species: Homo sapiens
Database: Enrichr library LINCS L1000 Chem Pert
Set type: genes differentially expressed after treatment with a drug or compound
Resource: https://clue.io/

Up-regulated or higher (10):
- DHRS2 (dehydrogenase/reductase 2)
- CHD7 (chromodomain helicase DNA binding protein 7)
- FZD1 (frizzled class receptor 1)
- PCLAF (PCNA clamp associated factor)
- DNAJC9 (DnaJ heat shock protein family (Hsp40) member C9)
- BBX (BBX high mobility group box domain containing)
- FMO2 (flavin containing dimethylaniline monoxygenase 2)
- GRIN1 (glutamate ionotropic receptor NMDA type subunit 1)
- CDC42BPA (CDC42 binding protein kinase alpha)
- ADCY2 (adenylate cyclase 2)

Down-regulated or lower (53):
ACSF2, ADD3, AHCYL2, APMAP, ATP6V1E1, BAG3, CDC14B, CFAP68, CLEC16A, COPS7B, COPS8, CTSE, ENPP1, ERC2-IT1, ERVMER34-1, FAM234B, GJD2, HLA-DRA, HTR5A, IFT74, IMPDH1, ITSN2, JMJD7, KLK13, KNG1,
KRT31, L1CAM, LCN2, LPCAT4, MAP4K5, MYO1F, NPEPL1, NRG1, PKLR, PNOC, POU3F2, PPP1R14B, PRX, PWP1, RBKS, REEP4, RFPL2, RPA1, RPL18, RREB1, SERPINB13, SPINK2, SRC, TMEM161A, TMEM230,
TPSB2, WNT7A, WSB2
